MK-886-264
Homo sapiens, Harmonizome dataset CMAP Signatures of Differentially Expressed Genes for Small Molecules

Set type: small molecule perturbation
Association: gene-small molecule associations by differential expression of gene following small molecule perturbation
Measurement: gene expression by microarray

Increased expression (98):
GCNT4 CTDSPL DMWD IL5RA HTR1B HYAL3 SYNGR1 PRB1 A4GNT FOLR2 KDM5D ARPC4 FOXO1 ZCCHC14 BRAP MAP1A ZNF460 ATM CD5 RAPGEF3 TNK2 CHST3 CAMK2A RGS4 SPIN2A
GRM2 EIF4EBP2 CDC25A PPP1R10 RSL1D1 IRF8 ARHGAP19 MALL MASP2 CASP10 LOC441601 LDLRAP1 KRT6B FNDC3A GNL3L ODF2 BATF3 CEACAM1 GALR3 ST3GAL2 ARNT AJAP1 NNAT CBX8 PIP5K1A
TMF1 REM1 PIP SLC66A3 SLC30A5 DDR2 SPSB3 NEU3 ESR1 MTERF4 SNX1 JHY BCAM ABLIM3 ZNF358 CLDN17 SOX21 MPPED1 BMAL1 IFT122 OR7E47P TIMM44 ADAMTS2 PCYT1A L1CAM
DCC CLXN GADD45GIP1 TXNL4A IGFBP3 TRIO ZNF287 YIPF6 MAS1 KIR3DS1 SIGLEC7 SUZ12P1 ID3 DCAF8 ADAP1 VRK3 ZNF3 PRSS53 FCN2 CASKIN2 CYP2J2 HDC RNF19A

Decreased expression (98):
ACP5, ADRB2, ALX3, AMN, ARRB2, ASGR2, ASIC4, ASIP, BBOF1, BCO1, BHMT, BRME1, CA5BP1, CCL11, CD70, CDH22, CDK5RAP2, CDKL3, CEBPE, CENPQ, CNPY3, CRHBP, CRYAB, CST5, CTLA4,
CUBN, CYP2C19, DNMT3A, DUSP13B, ECE2, EPX, ERN2, FGF16, FGR, FNDC11, FTCD, GCM1, GDF3, GDF5, GPR63, GTF3C5, HCN4, HERC3, HMX1, HTR1A, HYDIN, IFNA5, IL9, ITGA5, KBTBD4,
KCNQ4, KIR2DL5A, KLHDC8A, KRI1, KRT75, LENEP, LIME1, MAGEA5P, MTMR10, MTNR1A, MYL1, NOL12, NRIP2, OPRD1, OR1E1, OR2F1, PARP8, PDE11A, PHOX2A, PLAAT4, POGLUT1, PPP4R3B, PRDM14, PRPS1L1, PRRG4,
PSAT1, PTK6, REG1CP, RIMBP2, RIN2, RPL13P5, SGCG, SLC29A2, SLC8B1, SMPD2, SPEG, SPRR3, TREM1, TRIM68, UNC93B1, WNT3, XYLT2, ZBTB16, ZCWPW1, ZDHHC8BP, ZFR2, ZNF134, ZNF639
